Gene list: hydroxyzine-6660
Species: Homo sapiens
Database: Harmonizome dataset CMAP Signatures of Differentially Expressed Genes for Small Molecules
Set type: small molecule perturbation
Association: gene-small molecule associations by differential expression of gene following small molecule perturbation
Measurement: gene expression by microarray

Increased expression (99):
- GPLD1 (glycosylphosphatidylinositol specific phospholipase D1)
- GAB1 (GRB2 associated binding protein 1)
- CFLAR (CASP8 and FADD like apoptosis regulator)
- ABCG4 (ATP binding cassette subfamily G member 4)
- KLRG1 (killer cell lectin like receptor G1)
- KIT (KIT proto-oncogene, receptor tyrosine kinase)
- FGFR1 (fibroblast growth factor receptor 1)
- ZNF225 (zinc finger protein 225)
- EYA4 (EYA transcriptional coactivator and phosphatase 4)
- RALGPS1 (Ral GEF with PH domain and SH3 binding motif 1)
- ERG (ETS transcription factor ERG)
- MAPK10 (mitogen-activated protein kinase 10)
- ITM2A (integral membrane protein 2A)
- EPS8L1 (EPS8 signaling adaptor L1)
- SLA (Src like adaptor)
- NCAM1 (neural cell adhesion molecule 1)
- PRDM10 (PR/SET domain 10)
- COL1A2 (collagen type I alpha 2 chain)
- MLLT10 (MLLT10 histone lysine methyltransferase DOT1L cofactor)
- HEXIM1 (HEXIM P-TEFb complex subunit 1)
- HLA-DPA1 (major histocompatibility complex, class II, DP alpha 1)
- ADARB1 (adenosine deaminase RNA specific B1)
- PCDHB3 (protocadherin beta 3)
- GRIK5 (glutamate ionotropic receptor kainate type subunit 5)
- NDNF (neuron derived neurotrophic factor)
- DNAJB12 (DnaJ heat shock protein family (Hsp40) member B12)
- ZNRF4 (zinc and ring finger 4)
- TPM2 (tropomyosin 2)
- PRKG1 (protein kinase cGMP-dependent 1)
- RPL13 (ribosomal protein L13)
- RDH5 (retinol dehydrogenase 5)
- DBF4B (DBF4B-CDC7 kinase regulatory subunit)
- DIAPH2-AS1 (DIAPH2 antisense RNA 1)
- SLC25A30 (solute carrier family 25 member 30)
- ACAN (aggrecan)
- GATA3 (GATA binding protein 3)
- CALCR (calcitonin receptor)
- BCL2 (BCL2 apoptosis regulator)
- FLI1 (Fli-1 proto-oncogene, ETS transcription factor)
- PDGFB (platelet derived growth factor subunit B)
- TLN2 (talin 2)
- HCN2 (hyperpolarization activated cyclic nucleotide gated potassium and sodium channel 2)
- CDKL1 (cyclin dependent kinase like 1)
- TEP1 (telomerase associated protein 1)
- SLC34A2 (solute carrier family 34 member 2)
- H2BC14 (H2B clustered histone 14)
- LRRFIP1 (LRR binding FLII interacting protein 1)
- TP53 (tumor protein p53)
- IGL (immunoglobulin lambda locus)
- TLX2 (T cell leukemia homeobox 2)
- SCN11A (sodium voltage-gated channel alpha subunit 11)
- LY6H (lymphocyte antigen 6 family member H)
- LLGL1 (LLGL scribble cell polarity complex component 1)
- BMP7 (bone morphogenetic protein 7)
- WNK1 (WNK lysine deficient protein kinase 1)
- ZNF287 (zinc finger protein 287)
- CALD1 (caldesmon 1)
- APOB (apolipoprotein B)
- RNGTT (RNA guanylyltransferase and 5'-phosphatase)
- DEFA4 (defensin alpha 4)
- PVR (PVR cell adhesion molecule)
- RABGAP1 (RAB GTPase activating protein 1)
- TFEC (transcription factor EC)
- TBR1 (T-box brain transcription factor 1)
- ETV1 (ETS variant transcription factor 1)
- TCP11L1 (t-complex 11 like 1)
- GABRG3 (gamma-aminobutyric acid type A receptor subunit gamma3)
- SPRYD7 (SPRY domain containing 7)
- CACNA2D2 (calcium voltage-gated channel auxiliary subunit alpha2delta 2)
- MR1 (major histocompatibility complex, class I-related)
- DACH1 (dachshund family transcription factor 1)
- JAM2 (junctional adhesion molecule 2)
- SCNN1B (sodium channel epithelial 1 subunit beta)
- MTHFR (methylenetetrahydrofolate reductase)
- CSDC2 (cold shock domain containing C2)
- OMD (osteomodulin)
- POU6F1 (POU class 6 homeobox 1)
- RORA (RAR related orphan receptor A)
- AURKC (aurora kinase C)
- RTEL1 (regulator of telomere elongation helicase 1)
- C11orf21 (chromosome 11 open reading frame 21)
- MED18 (mediator complex subunit 18)
- PPIL2 (peptidylprolyl isomerase like 2)
- ASPN (asporin)
- CBL (Cbl proto-oncogene)
- ATP6V0A1 (ATPase H+ transporting V0 subunit a1)
- NUP214 (nucleoporin 214)
- ERN2 (endoplasmic reticulum to nucleus signaling 2)
- OR2B6 (olfactory receptor family 2 subfamily B member 6)
- DZIP1 (DAZ interacting zinc finger protein 1)
- ONECUT2 (one cut homeobox 2)
- PCDHGB6 (protocadherin gamma subfamily B, 6)
- PTPRF (protein tyrosine phosphatase receptor type F)
- CCL24 (C-C motif chemokine ligand 24)
- GAD2 (glutamate decarboxylase 2)
- ZXDB (zinc finger X-linked duplicated B)
- TNIK (TRAF2 and NCK interacting kinase)
- LAT2 (linker for activation of T cells family member 2)
- OLFM1 (olfactomedin 1)

Decreased expression (98):
FGF23, ORAI3, IL36RN, VGF, IDI2-AS1, FBXL15, CAPN15, CIDEC, GIT1, ABHD18, KCNK15, RAD54L2, LPAR4, TTLL7, RAB3A, ARHGEF26, ATAT1, TIGD6, SLC3A1, OSBP2, KCNS1, ZC2HC1C, BICRA, GALT, RAB40A,
SLC44A1, PTPRH, H2AC14, ZNF37BP, ANKRD36, FLJ21369, CPNE7, PDE8B, LY6D, ZNF254, SCIN, TNFRSF13B, MMRN2, IFIT3, CD74, ASPSCR1, DRC4, NOD1, CASP5, C6orf47, SGK2, RPH3A, CD82, ZNF528, PRSS53,
THBS3, MTSS2, CHST8, BBC3, LIPG, MMP3, NUP62CL, NAB2, FOXN2, H2AC15, SLC12A9, H4C5, H3C7, TNFSF12, FBXL7, ZNF215, BDH1, CPLANE1, ARHGEF1, AMT, PRB3, TMSB15A, OPA3, TGFBI, H2BC15,
PLA1A, IFT54, ZNF205, TINAGL1, PLCB3, CD101, ARSB, CDON, BAHCC1, OR7E156P, RAI2, LY6G6C, H2AC18, CELSR3, TEDC2, SP1, SLC68A1, IFNA14, MYL5, H2AC13, HOXC10, RNF2, JMJD4
